Gene list: Differentially Expressed Proteins In Striatum Of HD Q175 Mice PMID26900923
Species: Homo sapiens
Database: Enrichr library HDSigDB Human 2021
Study: PMID:26900923
Set type: gene signatures collected for Huntington's disease research
Resource: https://www.hdinhd.org/

Genes (909):
ABCA2, ABCA8, ABCE1, ABCF2, ABCF2-H2BK1, ABHD14B, ABHD4, ABI1, ABI2, ABLIM1, ABLIM2, ACADM, ACADSB, ACADVL, ACAP2, ACAT2, ACE, ACLY, ACOT8, ACSF2, ACTL6B, ACTN1, ACTN2, ACTR3, ACTR3B,
ACVR1C, ACY1, ACY3, ADAM10, ADCY5, ADGRA1, ADGRB2, ADGRB3, ADNP, ADORA2A, ADSS1, AFG2A, AGAP2, AGAP3, AGFG2, AGPAT1, AGPS, AHI1, AHSA1, AJM1, AKAP8L, AKAP9, AKT2, ALB, ALCAM,
ALKBH7, AMACR, AMPD2, ANKRD34A, ANKRD46, ANKRD63, ANKS1B, ANLN, ANO3, ANP32B, ANXA5, AP2A1, AP3S2, APOA2, APOE, ARC, ARG2, ARHGAP17, ARHGAP20, ARHGAP32, ARHGAP33, ARHGEF10, ARL1, ARMC8, ARMCX2,
ARPC1A, ARPC1B, ARPC5, ARPP19, ARPP21, ARSB, AS3MT, ASL, ATP11C, ATP2A2, ATP2B1, ATP2B2, ATP8A1, AVL9, BAG4, BAG5, BAIAP2, BCAP31, BCAS1, BCL11B, BCR, BCS1L, BRAF, BRINP1, BSG,
BTBD1, BTF3, C2CD2L, CACNA1E, CACNA2D3, CACNB1, CACNB2, CACNG3, CALCOCO1, CAMK1G, CAMK2B, CAMK4, CAMKK1, CAMKK2, CAMKV, CAP2, CAPZA2, CARMIL2, CBR3, CBR4, CCDC124, CCDC134, CCDC97, CCM2, CCT8,
CD44, CDC42BPA, CDC42EP1, CDC50A, CDH4, CDK19, CDKL5, CDKN1B, CEP170, CGNL1, CHAT, CHCHD4, CHD3, CHDH, CHMP2B, CHRM4, CHTF8, CKAP4, CKB, CKMT1A, CKMT1B, CLCC1, CLDN12, CLIC4, CLINT1,
CLIP3, CLMN, CLU, CLYBL, CNDP2, CNNM1, CNNM3, CNPY4, CNR1, CNST, CNTN6, CNTNAP3, CNTNAP3B, CNTNAP3C, COG5, COMMD8, COPB2, COQ10A, COQ6, COQ7, CORO7, COX5A, COX6B1, CPLX2, CPNE5,
CPQ, CRACDL, CRK, CROCC, CRTAC1, CSDE1, CSMD1, CSNK2A2, CSTF1, CTPS2, CTSA, CTSF, CTTNBP2, CUTC, CX3CL1, CYFIP2, CYLD, CYP46A1, DAB2IP, DAZAP1, DBN1, DCAF5, DCAF8, DCLK1, DCP1A,
DDAH2, DDC, DDI2, DDX1, DDX21, DDX46, DDX6, DEGS1, DENND5A, DERPC, DGKB, DGKH, DGKI, DGKZ, DGLUCY, DGUOK, DHRS4, DHRS4L1, DHRS4L2, DHX36, DIP2A, DLG2, DLG4, DLGAP2, DLGAP3,
DMTN, DMWD, DNAJA2, DNAJA3, DNAJC10, DNAJC9, DNM1L, DNPEP, DOCK3, DOCK4, DOCK9, DRAP1, DRD2, DUS3L, DUSP23, DYNC1LI2, DYNC2H1, ECHS1, EEF1D, EEF1E1, EEF2, EFR3B, EHMT1, EIF2S3, EIF2S3B,
EIF3B, EIF3K, EIF4A2, EIF5B, EIF6, ELAPOR2, ELAVL2, ELAVL4, ELMOD1, ELP2, ELP3, EML1, EML2, EML6, ENO3, ENPP1, ENPP6, EPHX1, EPRS1, ERAP1, ERF, ERLIN1, ERMN, ESD, EWSR1,
EXOG, EXOSC6, EXOSC8, F8A1, F8A2, F8A3, FAF1, FAH, FAM163B, FAM169A, FAM185A, FARSA, FAT3, FBXL16, FBXO10, FGF1, FHL1, FLRT3, FMNL2, FN3K, FOXP1, FRMD4A, FRRS1L, FSCN1, FUBP1,
FUBP3, FUS, FXR1, G3BP2, GABARAP, GABRA1, GABRB1, GAD1, GALK1, GALNT1, GANC, GAR1, GAREM1, GATB, GCDH, GCH1, GCN1, GDAP1, GEMIN5, GFM1, GFRA1, GGA1, GIGYF2, GLDC, GLE1,
GLG1, GM2A, GMPR2, GMPS, GNAL, GNAO1, GNAZ, GNG11, GOLGB1, GPCPD1, GPM6B, GPRASP1, GPRIN1, GPRIN3, GPSM1, GRIA3, GRIK2, GRIK5, GRIN1, GRK2, GRM1, GRM2, GRM4, GRM5, GSK3A,
GSPT2, GSR, GSS, GSTO1, GUF1, GYG1, H1-1, H1-5, HADHA, HADHB, HDDC3, HDGF, HECW2, HIBADH, HMBOX1, HMGCL, HMGN5, HNMT, HNRNPLL, HOMER1, HOMER2, HP1BP3, HPCA, HPX, HS1BP3,
HSD17B11, HSPBP1, HTRA1, HTT, IARS1, ICA1L, ICAM5, IGF2R, ILDR2, ILF3, ILKAP, IMPDH1, INF2, INPP5J, IPO8, IQGAP2, IQSEC2, IREB2, IRGM, ITCH, ITGAV, ITGB1BP1, ITPA, ITPKA, ITPR1,
IVD, JAM2, JAM3, JPH3, JPH4, KALRN, KCNB1, KCND2, KCND3, KCNH1, KCNIP2, KCNIP4, KCNJ2, KCNJ4, KCNN2, KCNT1, KCTD1, KCTD16, KEAP1, KIAA1549L, KIF17, KIF2A, KIT, KLHDC7A, KLHL2,
KNDC1, KRIT1, KTI12, KYAT3, L2HGDH, LACTB, LACTB2, LAMP1, LANCL1, LAP3, LCP1, LGALS3BP, LIPE, LLGL1, LMNA, LMNB1, LMNB2, LMO7, LMTK2, LMTK3, LNPEP, LRP1, LRPPRC, LRRC10B, LRRC4C,
LRRC57, LRRC7, LRRTM3, LRTM2, LSM14A, LZTS3, M6PR, MACROD1, MACROH2A2, MAG, MAP1LC3A, MAP2, MAP3K10, MAP3K5, MAP4, MAP7D2, MAPDA, MAPK3, MARS1, MAST3, MCAM, MCTS1, ME2, ME3, MECP2,
MEGF8, METAP1, METAP2, MINK1, MLF2, MMP17, MOBP, MON2, MPDZ, MPP7, MPST, MRI1, MRM2, MRPL16, MRPL20, MRPL35, MRPL45, MRPS33, MSH6, MSI2, MSRB2, MTA2, MTCL3, MTDH, MTMR6,
MTO1, MTOR, MVP, MYH14, MYO18A, MYO1C, MYO1D, MYO5A, NAA25, NACC2, NAGK, NAV3, NAXD, NCDN, NDUFA8, NDUFAF4, NDUFAF6, NECAB2, NEGR1, NEK7, NETO1, NEXN, NGEF, NHSL2, NIT2,
NKIRAS1, NLGN1, NLGN3, NLN, NLRX1, NMNAT3, NPEPL1, NPL, NPM1, NPTN, NPTXR, NRDC, NRN1, NTM, NTNG2, NTRK3, NUP54, OGDH, OGDHL, OLFM1, OLFM2, OPCML, OS9, OSBP2, OSBPL8,
OSBPL9, OTUD7B, OXNAD1, OXSM, PA2G4, PABPC1, PABPC3, PABPC4, PACS2, PACSIN1, PAFAH1B3, PAOX, PARS2, PATJ, PCBD2, PCDH10, PCDH19, PCDHGC5, PCK2, PCNP, PCSK1N, PDE10A, PDE1B, PDE2A, PDE4A,
PDE7B, PDIA6, PDP1, PDXK, PENK, PEPD, PEX14, PFAS, PGAM2, PHACTR1, PHF14, PHLDB1, PHYHIPL, PIK3R1, PITPNM2, PLA2G6, PLA2G7, PLAAT3, PLCB1, PLCB4, PLD3, PLEKHA1, PLEKHA5, PLIN3, PLIN4,
PLPP3, PLPP6, PLTP, PLXNA2, PLXNA4, PLXNB3, PLXND1, PMM2, PMVK, PNP, PNPO, POFUT1, POP1, POR, PPIL2, PPIL3, PPP1CA, PPP1R10, PPP1R14C, PPP1R16B, PPP1R1A, PPP1R1B, PPP1R21, PPP1R3F, PPP1R7,
PPP1R9A, PPP2CA, PPP2R1A, PPP2R2A, PPP2R2D, PPP4C, PPP4R1, PPP4R4, PRCC, PREPL, PRKAR2A, PRKCB, PRKCE, PRKCH, PRKRA, PRMT8, PRR7, PRRT3, PSAT1, PSD, PSMB1, PSMB6, PSMB7, PSMC5, PSMD6,
PSME1, PSME2, PTBP1, PTCD1, PTK2, PTK2B, PTPDC1, PTPN5, PTPRN, PTPRN2, PTPRR, PTPRS, PYGM, RAB1A, RAB21, RAB28, RAB31, RAB3GAP1, RABEP2, RABEPK, RABGEF1, RALYL, RANBP3, RANBP6, RAP1GAP,
RASA3, RASD2, RASGRP2, RASSF8, RBM3, RBM6, RCN1, RDH11, RDH13, RDX, RELL1, REM2, RET, RGS12, RGS14, RGS20, RGS7BP, RGS8, RGS9, RHBDF1, RICTOR, RIMS3, RIN1, RMND5A, RNF114,
RPL10A, RPL17, RPL23, RPL24, RPL27, RPL30, RPL31, RPL34, RPL35A, RPL7, RPL7A, RPS10, RPS12, RPS14, RPS15A, RPS17, RPS24, RPS3, RPS4X, RPS6KA4, RPS9, RRAGC, RRBP1, RUFY1, RUFY2,
RYR2, RYR3, S100B, SARNP, SART1, SBNO1, SCAF1, SCAPER, SCARB2, SCG3, SCN4B, SCPEP1, SDF4, SDR39U1, SEC14L1, SEC23B, SEC63, SELENOM, SEMA4A, SEMA7A, SENP3, SERINC3, SERPINB1, SEZ6, SF3A1,
SFXN3, SH2D5, SH3BGRL3, SH3BP1, SH3GLB1, SH3GLB2, SH3RF2, SHANK1, SHANK3, SHISA7, SHMT2, SIRT2, SLC1A4, SLC22A17, SLC24A4, SLC30A3, SLC38A1, SLC4A10, SLC7A5, SLMAP, SMAP1, SMCHD1, SMG9, SMIM8, SMS,
SND1, SNRNP200, SNTB1, SNX1, SNX12, SNX29, SNX29P2, SNX32, SOD3, SORBS1, SORCS1, SORCS2, SORCS3, SOWAHA, SPART, SPATA2L, SPOCK3, SPRED2, SPRYD7, SPTB, SPTBN2, SRI, SRP72, SRR, STARD5,
STAT1, STK32A, STK32C, STK4, STN1, STRIP2, STRN, STX5, STX7, STXBP6, SUMF2, SUSD2, SYNGAP1, SYNPO, SYT2, TAF15, TAOK1, TBC1D4, TBC1D8, TBCA, TBCD, TCEAL3, TCEAL5, TDRP, TENM4,
TERF2, TESC, TEX10, TH, THA1P, THEM6, TIMP2, TJP2, TLN1, TLNRD1, TM9SF4, TMCC3, TMEM132A, TMEM132B, TMEM63B, TMOD1, TMPO, TNR, TOE1, TOMM34, TOMM70, TOP2B, TP53BP1, TPD52L1, TPM3,
TPP2, TPRN, TRANK1, TRERF1, TRIM28, TRIM32, TRIM46, TRIM9, TRIP12, TRMT5, TSLIG3B, TSN, TTC3, TTC39C, TTC9, TUT1, TXNRD1, UBAP2, UBLCP1, UBQLN4, UBTF, UBXN2B, UBXN6, UCKL1, UEVLD,
UFL1, UGGT1, USP15, USP25, VAMP7, VARS1, VEZT, VIM, VIPAS39, VPS26C, VPS33B, VPS37A, VPS50, VWA5A, WDR43, WDR59, WDR91, WIPF3, WNK1, XPO5, XRCC1, XRCC5, YAP1, YBX1, YOD1,
YRDC, ZBTB20, ZC2HC1A, ZFR, ZFYVE28, ZMPSTE24, ZMYND8, ZW10, ZYX
